Organism: Homo sapiens
Source: Enrichr library LINCS L1000 Chem Pert
Set type: genes differentially expressed after treatment with a drug or compound
Resource: https://clue.io/

Up-regulated or higher (105):
AASS ABCA1 ABCA4 ABR ACAA2 ADCY9 ADH5 AHNAK AMT AMZ2 ANO10 AP3S2 APBB2 APC2 APLNR APOC4 APOE ARHGAP28 ARPC2 ASB4 ASGR2 ATN1 BAG3 BATF BBS4
BIRC2 BRCA2 CA12 CACNA1C CACYBP CBX3 CCDC144A CCHCR1 CDC40 CDC42EP1 CDHR1 CEP76 CIZ1 CLTA CNOT4 CNPPD1 COPZ2 CSPP1 CYP2R1 DGCR6L DICER1 EDDM3B ERAL1 ERLIN1 FAIM
FLJ42627 GABRB3 GHR GP6 GRM1 GTF2H3 GYS1 HDGFL3 HEBP1 HGF HLF HLTF HNRNPA3 ID4 IFT122 ISYNA1 ITGB3 ITSN2 IVD JMJD7 KAT7 KHDRBS3 MAU2 MBNL2 MNAT1
MOCS2 NAXD NKAPD1 NOP14-AS1 NOSIP NOTCH1 NPBWR2 NR2F6 PLS1 PMP22 PMPCA PNLIPRP2 POLD4 PRY PTK2B RAB31 RARB RHOV RNF167 SLC2A6 SND1-IT1 ST3GAL6 STIMATE SUB1 TCP11L1
TLCD3A WASHC3 XK XRCC4 ZNF132

Down-regulated or lower (61):
CIB2 ANKRD2 ZP2 ZNF84 AGPAT4 MTCL1 CCT2 UBR5 ZNRF4 IDH3B PDS5B FMO2 NPC1 C1orf54 ZNHIT6 ZNF839 ARHGAP25 ZYX DAXX FZD7 BCR ARMH3 GPR137B ZNF83 ZNF79
CAPRIN1 PLSCR4 PIN1P1 GFRA2 NRP1 ZNHIT3 ZSCAN12 CACNG4 CHIC2 ZNF821 DDR1 ZNHIT2 ZRSR2 ZNF93 EGFR POLR1HASP DDR2 ZPBP PRKCI HAVCR1 SLC35F2 ZNF787 C3orf18 AMDHD2 DTNA
CLDN7 ZNF783 AIMP2 EGLN1 DPYSL3 ZNHIT1 CCL4 CYLD EID1 ZNF862 BCAR3

Set: CPC006 HCT116 6H-arp 101-10.0
